# Tirabrutinib (hydrochloride)_NCI-H596

Organism: Homo sapiens
Source: Harmonizome dataset Tahoe Therapeutics Tahoe 100M Perturbation Atlas
Set type: drug perturbation
Association: gene-drug perturbation associations by differential expression of gene following drug perturbation
Measurement: gene expression by RNA-seq

Tirabrutinib (hydrochloride) perturbation in NCI-H596 cell line (Tahoe Therapeutics)

Increased expression (83):
- KRT18 (keratin 18)
- FTH1 (ferritin heavy chain 1)
- GAPDH (glyceraldehyde-3-phosphate dehydrogenase)
- HSP90AB1 (heat shock protein 90 alpha family class B member 1)
- LOC112694756 (uncharaterized LOC112694756)
- HSP90AA1 (heat shock protein 90 alpha family class A member 1)
- SCD (stearoyl-CoA desaturase)
- RTN4 (reticulon 4)
- WAC (WW domain containing adaptor with coiled-coil)
- MACF1 (microtubule actin crosslinking factor 1)
- PABPC1 (poly(A) binding protein cytoplasmic 1)
- DST (dystonin)
- RAD51B (RAD51 paralog B)
- SPTBN1 (spectrin beta, non-erythrocytic 1)
- POTEF (POTE ankyrin domain family member F)
- P4HA1 (prolyl 4-hydroxylase subunit alpha 1)
- TPT1 (tumor protein, translationally-controlled 1)
- PDE10A (phosphodiesterase 10A)
- ZBTB20 (zinc finger and BTB domain containing 20)
- KMT2E (lysine methyltransferase 2E (inactive))
- BIRC6 (baculoviral IAP repeat containing 6)
- EEF2 (eukaryotic translation elongation factor 2)
- NAMPT (nicotinamide phosphoribosyltransferase)
- MATR3 (matrin 3)
- IMMP2L (inner mitochondrial membrane peptidase subunit 2)
- VMP1 (vacuole membrane protein 1)
- RUNX1 (RUNX family transcription factor 1)
- HSP90B1 (heat shock protein 90 beta family member 1)
- EIF1 (eukaryotic translation initiation factor 1)
- FGF14 (fibroblast growth factor 14)
- TXNRD1 (thioredoxin reductase 1)
- TBC1D5 (TBC1 domain family member 5)
- PTMA (prothymosin alpha)
- GARS1 (glycyl-tRNA synthetase 1)
- SERPINE1 (serpin family E member 1)
- VIM (vimentin)
- SLC2A3 (solute carrier family 2 member 3)
- TENM3 (teneurin transmembrane protein 3)
- PRRC2C (proline rich coiled-coil 2C)
- NALF1 (NALCN channel auxiliary factor 1)
- RPL11 (ribosomal protein L11)
- GOLGA4 (golgin A4)
- YWHAZ (tyrosine 3-monooxygenase/tryptophan 5-monooxygenase activation protein zeta)
- NFAT5 (nuclear factor of activated T cells 5)
- RPS6 (ribosomal protein S6)
- MKLN1 (muskelin 1)
- VCL (vinculin)
- HNRNPC (heterogeneous nuclear ribonucleoprotein C)
- ZNF292 (zinc finger protein 292)
- PGK1 (phosphoglycerate kinase 1)
- ANXA2 (annexin A2)
- SEMA3A (semaphorin 3A)
- KTN1 (kinectin 1)
- RAB1A (RAB1A, member RAS oncogene family)
- RORA (RAR related orphan receptor A)
- KMT2C (lysine methyltransferase 2C)
- ROBO2 (roundabout guidance receptor 2)
- NKD1 (NKD inhibitor of Wnt signaling pathway 1)
- PTPN14 (protein tyrosine phosphatase non-receptor type 14)
- GPC6 (glypican 6)
- PPFIBP1 (PPFIB scaffold protein 1)
- NAP1L1 (nucleosome assembly protein 1 like 1)
- AKAP12 (A-kinase anchoring protein 12)
- PLCB1 (phospholipase C beta 1)
- LPP (LIM domain containing preferred translocation partner in lipoma)
- IQGAP1 (IQ motif containing GTPase activating protein 1)
- DSCAM (DS cell adhesion molecule)
- PKM (pyruvate kinase M1/2)
- MYCBP2 (MYC binding protein 2)
- FMNL2 (formin like 2)
- PTK2 (protein tyrosine kinase 2)
- NFIA (nuclear factor I A)
- FNIP1 (folliculin interacting protein 1)
- RAB10 (RAB10, member RAS oncogene family)
- SMYD3 (SET and MYND domain containing 3)
- ASH1L (ASH1 like histone lysine methyltransferase)
- GBE1 (1,4-alpha-glucan branching enzyme 1)
- GPBP1 (GC-rich promoter binding protein 1)
- ARID4B (AT-rich interaction domain 4B)
- PSD3 (pleckstrin and Sec7 domain containing 3)
- PLOD2 (procollagen-lysine,2-oxoglutarate 5-dioxygenase 2)
- JMJD1C (jumonji domain containing 1C)
- RNF145 (ring finger protein 145)

Decreased expression (100):
FAM13A, EGFR, CD55, TIMP3, FLNB, ITCH, STC1, NRIP1, FNDC3B, PDE8A, NCAM1, AP3B1, BAZ2A, MYOF, TRIO, INHBA, MMAB, XPO1, OGA, SLTM, HELZ, MT2A, MDM2, CALU, DOCK4,
MYO1E, ELL2, FNDC3A, SEC31A, SPAG9, ANKRD12, PITPNC1, COL6A2, KCMF1, LAMA4, ENO1, ERO1A, LMAN1, PDLIM5, ASPH, IGF2, CLTC, HM13, PIBF1, AFF4, TPM4, PHLDB2, KANSL1, ANKRD11, ITGB1,
RAB7A, TBC1D8, MAP4K4, ALCAM, RABGEF1, ARID2, FN1, PRKCA, PRELID2, GFPT1, HSPA5, SMC5, ZSWIM6, KDM4C, PDE4D, EFNA5, TTC17, AKAP13, RICTOR, EPS8, RPS8, AKAP9, EXT1, MARCHF6, EMP1,
RSF1, KDM6A, HDLBP, AGAP1, ARIH1, WNK1, UBA6, MEF2A, GNPDA1, RPLP1, GOLGB1, PHLDA1, SBF2, LDHA, RBM39, HNRNPA2B1, MAML2, RB1CC1, TTC3, P4HB, RBPJ, NEDD4L, ESYT2, CANX, HUWE1
